Organism: Homo sapiens
Source: CM4AI KOLF21J CRISPRi Gene Perturbation Atlas, Harmonizome

Up-regulated genes (235):
ZMYND15, CSMD2, STOML3, TMIE, TNS4, STING1, C8orf74, APOBEC1, MUC1, FAIM2, KLHL35, DNAJC18, ETNPPL, ADAM7, CRX, PLEKHG7, H2AC6, TBX3, HSH2D, IL2RB, SSX1, PCDHB10, GRPR, KLHL41, SLC10A4,
MAGEC3, AQP3, SLC22A14, CHRFAM7A, PAXIP1, CXCR4, OR2J2, POF1B, MED27, DNAAF1, ERICH6B, MROH2A, CTNS, CASP2, SDR16C5, GADD45A, ONECUT1, TMEM141, CALHM3, FAM167A, WFDC9, MLN, EVPLL, OR2A7, SYT2,
FAM186A, PGAM4, SLC28A3, IL37, GPR150, PPIF, PARD6A, ZSCAN26, RRAD, ATG14, SNX8, N4BP2L2, SSTR5, KLHL31, SLC22A31, ALMS1, CFAP52, RSPH1, MROH8, LILRA6, PANO1, HHLA2, IQUB, GMPS, LY6G6D,
POLR1E, CFAP126, TMEM86B, CDK10, PRR18, C4orf54, TRPV3, LIPF, LRRC53, GSC2, UCHL5, RARRES2, GSTA1, CLEC7A, ZCCHC18, EBF3, UROC1, CIB4, GLT6D1, NKD2, NOTUM, CDKN2A, MPL, ARHGEF25, MARK1,
SOAT2, MON2, APOBEC3A, RPL24, CEACAM16, ITPKA, SPP2, FGF7, NMUR1, HORMAD1, ZGRF1, MFAP5, MRM2, PSKH2, GADL1, RELN, C17orf113, TSHB, MACC1, KLK11, GJD4, COL8A1, ZC3H12D, PTGDR, CAPN14,
MELTF, PCDHGA11, NPAP1, ANXA5, SLC75A1, MSGN1, HAPLN4, MCL1, LBHD2, C1QTNF6, SEPTIN12, GREP1, ZBTB42, KCNU1, GK, FAM167B, TMEM176A, GPR156, ZEB2, SCN2B, RALYL, HLA-G, SPOCK2, B3GNT9, NOL3,
MSLN, RNF224, GPR119, PDE6A, CBR1, ARHGAP30, KCNN4, NANOS2, GIMAP4, SPC25, PIH1D2, ITGB3, CCDC92, PCDHA2, GH2, P2RX3, PM20D1, SUPT20HL1, MMP10, AMH, NOD2, C6orf58, TMSB10, OR10A6, FSTL3,
PCDHGA9, NPM2, C1orf87, TMPRSS11B, ICAM2, FAM120B, ARHGEF19, CDK20, POPDC2, AJM1, TLR4, PON1, MS4A13, IZUMO1, SIGLEC15, RYBP, PRSS22, ULBP1, KCNJ3, ACTL8, CA1, TPPP3, APOH, NPIPB9, HOXC13,
MAGEA12, IL26, ZNF593OS, C1QTNF9B, ZNF71, SLC22A7, GABRB1, CYP26A1, CFAP65, F13B, MDFIC2, PDF, TMEM212, CATSPER3, ZNF121, ARL13A, WDR87, FOXN4, ICAM5, PLCL2, PRSS33, NSG2, HHIPL2, C1GALT1C1L, ESF1,
KRT77, PCDHGA7, ART4, PIGZ, MIXL1, EGFR, SLC17A8, VTCN1, PPAN, TMOD4

Silenced gene: PTAR1
